Organism: Mus musculus
Source: Enrichr library HDSigDB Mouse 2021
Set type: gene signatures collected for Huntington's disease research
Resource: https://www.hdinhd.org/

Genes (22):
Agbl4, Arid5b, Bmp2, Cxcl14, Degs1l, Fxyd5, Gjb5, Htra1, Ifitm1, Ifitm2, Mmp25, Morc4, Nfkb1, Olfml3, Pltp, Ptpn18, Renbp, S100a11, Slc43a1, Sparc, Tpd52l1, Tpsb2

Set: NES-Q28 Vs NLS-Q28 Changed Genes In PC12 Cells GSE26933
Study: GSE26933
